Organism: Rattus norvegicus
Source: Enrichr library TG GATES 2020
Set type: genes differentially expressed in rat or human cells and tissues after a compound
Resource: https://toxico.nibiohn.go.jp/english/

Genes (751):
Abcb9, Abcc6, Adamts7, Adgra3, Adh4, Adrb2, Aebp2, Aen, Afg1l, Agl, Ago1, Aimp2, Akap5, Akap9, Akirin1, Akirin2, Alas1, Alcam, Alkbh1, Alkbh2, Anapc16, Anapc2, Ankhd1, Ankrd46, Anks4b,
Anp32a, Aoc1, Apbb2, Apex1, Arhgap24, Arhgap26, Arhgap6, Arhgef19, Arhgef37, Arid1b, Arid5a, Arih2, Arl4a, Arrdc4, Arsb, Asap2, Asf1a, Atf3, Atf4, Atosa, Atp11c, Atp2b2, Atp8b1, Atrx, Atxn7l1,
Axin2, Azin1, B3galt4, B3gnt2, B4galt1, Bag5, Baz1a, Bbs2, Bcar3, Bckdk, Bcl10, BCL2A1A, Bcor, Bmf, Brd4, Brix1, Brwd3, Btbd10, Btbd2, Btg2, Btg3, C10h17orf58, C1h19orf48, C1h6orf120, C1h9orf40,
C2h4orf46, C5h1orf210, Caprin2, Cc2d2a, Ccdc117, Ccdc120, Ccdc86, Ccl26, Ccl3, Ccl4, Ccn1, Ccn2, Ccng1, Ccnt2, Ccr1, Ccr2, Cd44, Cd99l2, Cdc23, Cdc42ep1, Cdc50b, Cdca4, Cdh2, Cdk17, Cdkn1a,
Cdr2, Cebpd, Cebpz, Cep164, Cep250, Cep76, Cgn, Cgnl1, Chd1, Chi3l1, Chic1, Chic2, Chka, Cinp, Cirbp, Cited2, Cks2, Clcn6, Cldn25, Clk1, Cnksr3, Cnnm3, Coasy, Cobll1, Col1a2,
Col5a2, Coq10a, Coro1a, Cry2, Crybg2, Csrnp1, Csrnp2, Csrp2, Cstf3, Ctc1, Ctnnal1, Ctps1, Cxcl1, Cxcl10, Cxcl12, Cxxc5, Cyp7a1, Dbr1, Dctn1, Ddi2, Ddit3, Ddx20, Ddx21, Ddx39a, Ddx60,
Dennd10, Deptor, Dimt1, Dlg3, Dmap1, Dnajb1, Dnajc12, Dnajc13, Dock5, Dpy19l4, Dsg2, Dusp5, Dusp6, E2f5, Eef1e1, Egr1, Egr2, Eif1-ps3, Eif1a, Eif2b3, EIF3J1, Enc1, Eola1, Epb41l5, Epha2,
Erg28, Ero1b, Esrrg, Etl4, Etnk2, Ets2, Etv1, Evi5, Exosc1, Extl1, Fahd1, Fam149a, Fam222a, Fam43a, Fbxo30, Fbxo34, Fbxo9, Fchsd2, Fcnb, Fgfr1op2, Fkbp5, Fndc3a, Fosl2, Foxa3, Foxk2,
Foxn3, Foxp1, Frmd6, Fryl, Fxr1, Gabpb1, Gadd45a, Gadd45b, Gar1, Gcc2, Gdf15, Gfap, Ggt5, Gigyf2, Glipr1, Glyctk, GM20498, Gmppb, Gnai3, Gnat1, Gnl3, Golgb1, Golph3l, Gpatch4, Gpr155,
Gpt2, Grem2, Gstm3, Gtf2h1, Gtf2i, Gtpbp4, Gtse1, Gucd1, Gucy1b2, H6pd, Hapstr1, Hbegf, Hdhd3, Hdip1, Heatr1, Heatr5b, Hectd2, Herc2, Hes6, Hexim1, Hhex, Hjv, Hmox1, Hnrnpa2b1, Hnrnpdl,
Hnrnpm, Homer1, Hopx, Hp1bp3, Hsf1, Hspa1a, Hspb8, Hyal3, Hycc2, Hykk, Ibtk, Icam1, Id1, Ier2, Ier5, Iffo2, Ifit3, Ifnar1, Ifrd1, Ift140, Ift70b, Igf2bp3, Igfbp1, Igip, Igll2,
Il1r2, Il2rg, Ildr2, Inpp5f, Iqsec1, Irx1, Itgav, Jmjd6, Jun, Junb, Jund, Kalrn, Kank2, Kctd15, Kdm3a, Kdm3b, Khnyn, Kif16b, Klf10, Klf12, Klf15, Klf4, Klf6, Klhl21, Klhl42,
Krcc1, Kti12, Lama3, Large1, Ldb2, Lgr4, Lig3, Lima1, Limk2, Lims2, Lmnb1, Lmo4, Lmo7, LOC100909675, LOC100910558, LOC100912031, LOC100912041, LOC100912093, LOC100912167, LOC102546432, LOC102547700, LOC102550246, LOC102550606, LOC102552369, LOC102554026,
LOC102554630, LOC102554695, LOC501038, Lpin2, Lrat, Lratd2, Lrp12, Lrrc8d, Luc7l1, Lurap1l, Ly75, Lypd8l1, Lysmd2, Lysmd3, Lysmd4, Lyst, Lyz2, Macir, Mad1l1, Maff, Mafk, Magohb, Mak16, Map2k6, Mapkapk3,
Mapre1, Masp2, Mbd1, Mcl1, Mdfic, Mdm2, Med13, Med27, Meox2, Mettl16, Mettl18, Mettl6, Mex3c, Mex3d, Mgat4b, Mgll, Mia3, Midn, Mier3, Mims1, Mknk2, Mllt3, Mmp12, Mmp15, Mmp24,
Mms19, Mpdz, Mphosph10, Mphosph6, Mrm3, Mrnip, Mrpl47, Mrps2, Mta3, Mtmr4, Mybl1, Myc, Mycbp2, Mylk, Mzt1, Naa30, Nacc2, Nat8, Nat8f4, Nbea, Ncald, Ncdn, Nceh1, Ncor1, Ndufaf4,
Nek6, Net1, Neurl3, Nfatc1, Nfe2l2, Nfia, Nfib, Nifk, Nip7, Nkiras1, Nmrk1, Noa1, Nol8, Nol9, Nolc1, Nop56, Nop58, Nopchap1, Nox4, Nr3c1, Nr3c2, Nr4a3, Nrbp2, Nrep, Nrg1,
Nt5e, Ntmt1, Nudt12, Nup54, Oaf, Ocrl, Odc1, Onecut2, Orc3, Osbpl11, Oser1, Osgin1, Osgin2, Otud1, Otud4, P2ry1, Pafah1b1, Pafah1b2, Pak1ip1, Papss2, Paqr7, Pard6b, Parn, Patj, Pawr,
Pbdc1, Pbrm1, Pcdh18, Pcf11, Pcgf5, Pcna, Pcnx4, Pde3b, Pdgfrb, Pdk4, Pdp1, Pdrg1, Pdxdc1, Pdzrn3, Peli1, Per2, Pex10, Pgam5, Phf23, Phlda2, Phlda3, Phldb2, Phtf1, Pigo, Pkp2,
Plaur, Plcb1, Plek, Plekha5, Plekhb1, Plin2, Plin3, Plk2, Plpp3, Plxnb1, Pmepa1, Pnkp, Pno1, Polr1e, Polr1f, Polr2d, Polr3d, Pomk, Poteml2, Ppan, Ppfibp2, Ppm1k, Ppp1r15a, Ppp1r2, Ppp1r3b,
Ppp2r5e, Pprc1, Prcd, Prdm10, Prelp, Prim2, Prkdc, Prmt2ip, Prorsd1, Proser2, Prpf39, Psd3, Ptpn4, Ptprd, Ptprf, Ptprj, Ptpro, Pum1, Pus3, Pvr, Pxdn, Pxk, R3hdm2, Rab20, Rab33b,
Rab40b, Rabep1, Rabggta, Rad17, Rars2, Rassf1, Rbbp9, RBM12B1, Rbm26, Rbm39, Rbm47, Rbm5, Rcbtb1, Rdx, Rem2, Reps2, RGD1559600, Rhob, Rhobtb1, Rin2, Riok2, Riox1, Ripk2, Rnd1, Rnd3,
Rnf138, Rnf144a, Rnf39, Rnf4, Rpf2, Rpia, Rpp25, Rpusd3, Rreb1, Rrp15, Rrs1, Rsrp1, Rtn4rl1, Rwdd3, Rybp, S100a4, S100a8, S1pr1, Sash1, Scaper, Scly, Scyl3, Sdr42e1, Sec24c, Sec63,
Sema3d, Sema4g, Senp7, Serpine2, Sertad1, Sfi1, Sfmbt2, Sfpq, Sfxn5, Sgpl1, Shank2, Siah2, Simc1, Skil, Slc12a7, Rfc1, Slc19a2, Slc20a1, Slc22a23, Slc25a25, Slc25a42, Slc25a44, Slc25a48, Slc26a1, Slc2a9,
Slc38a2, Slc38a3, Slc38a6, Slc38a9, Slc39a10, Slc46a3, Slc5a3, Slc67a2, Slc6a4, Slc7a1, Slc7a6os, Slc9a6, Smad5, Smarca2, Smc6, Snx16, Sod3, Sorl1, Sowahc, Spin4, Sprtn, Spry2, Add1, Srf, Srsf2,
Srxn1, Ssx2ip, St3gal1, St8sia1, Stat3, Stk17b, Stk40, Stt3a, Stxbp6, Syne2, Taf1d, Taf4b, Tbc1d14, Tbc1d31, Tbl1xr1, Tbpl1, Tbx3, Tceal1, Tcf7l1, Tcf7l2, Tef, Tent2, Tet3, Tex30, Tfcp2,
Tfrc, Tgif1, Tgm1, Thoc5, Thrb, TIC1, Timp1, Tiparp, Tma16, Tmcc1, Tmem11, Tmem185b, Tmem268, Tmem39a, Tmtc1, Tnfaip8l1, Tnfrsf12a, Tnfrsf21, Tnrc6b, Tns2, Tom1l1, Tomm20, Tor1aip2, Tp53rkb, Tppp,
Tra2a, Trib1, Trib3, Trim14, Trmt10c, Trmt1l, Trmt61a, Trpm7, Tsc1, Tsc22d2, Tspyl4, Tsr1, Ttc8, Ttpal, Tuba4a, Tubb2a, Tubb4b, Tubb6, Txnrd1, Tyk2, Tyw1, Ube2g2, Ube2s, Upp1, Uspl1,
Utp15, Utp25, Vars2, Vav2, Veph1, Vhl, Vipas39, Vnn1, Vps13b, Vps33a, Vwa8, Vxn, Wasl, Wdr12, Wdr3, Wdr43, Wdr75, Wsb1, Xylb, Ypel2, Yrdc, Zbtb10, Zbtb2, Zbtb20, Zbtb35,
Zcchc10, Zcchc3, Zdhhc13, Zfand2a, Zfand5, Zfas1, Zfc3h1, Zfhx3, Zfp207, Zfp36l2, Zfp386, Zfp420, Zfp467, Zfp568, Zfp62, Zfp622, Zfp639, Zfp703, Zfp704, Zfp958l1, Zfr, Zfyve21, Zhx2, Znrf2, Zscan12,
Zyx

Set: 6hr thioacetamide
